CPC005 A375 24H-homatropine bromide-10.0
Homo sapiens, Enrichr library LINCS L1000 Chem Pert

Set type: genes differentially expressed after treatment with a drug or compound
Resource: https://clue.io/

Up-regulated or higher (56):
AASS, ABHD6, ACAA2, AGL, ARHGAP28, ASB4, ASXL2, ATOX1, CAPG, CAPZA2, CCL19, COL4A3, COPZ1, CRYGB, CRYGC, CYP1A2, CYP2E1, DDAH1, EI24, EIF2B3, ENDOU, EXOSC4, FBXO24, FERMT2, FSD1,
GCLC, GPAA1, HCN2, HSPA13, IFNA14, IGHMBP2, KCNK7, LOC440434, MPZL1, NFE2L1, NPM1, NPR1, NUP214, PHKA1, PIGV, PPP2R5B, PPP3R1, RAB5A, RBKS, RBM6, SFI1, SLC30A3, SLITRK2, SNX11, STK39,
TAF6, TANK, TAPBPL, TXNRD1, YME1L1, ZXDC

Down-regulated or lower (45):
ABHD5 ACBD3 ADGRB1 AFF1 ARHGAP25 ARHGEF6 ARRB2 BEX4 C6orf62 CASP1 CDK1 CNOT8 DHX30 DOCK6 DPYD FGFR2 GNG11 GOLGB1 GPRASP3 HCG4 ICAM1 IGFBP2 LYRM1 MX2 NALF2
NOP14-AS1 NPFFR1 POLR1HASP PRB1 PVRIG REX1BD RPP38 ST3GAL5 ZNF839 ZNF84 ZNF93 ZNHIT1 ZNRF4 ZP2 ZPBP ZRSR2 ZSCAN12 ZSCAN16 ZYX ZZEF1
